# CPC006 HT29 24H-15-deoxy-?12,14-prostaglandin j2-10.0

Organism: Homo sapiens
Source: Enrichr library LINCS L1000 Chem Pert
Set type: genes differentially expressed after treatment with a drug or compound
Resource: https://clue.io/

Up-regulated or higher (137):
NOC2L, POLD4, ERLIN1, BRS3, CD81, ADRA1A, RPAP1, TFDP2, CENPM, ARHGEF15, ALOX15, CCKAR, H2AC11, GJB5, EDEM3, APOE, METTL4, C12orf43, ASB4, HSPG2, ANKRA2, NR0B1, ABAT, ASXL2, DTL,
ARHGAP28, F13B, APBB2, AURKA, SH3BP5, CGGBP1, FBLN1, ALDOB, HEMK1, LOXL1, AHNAK, IFNGR1, CHD3, VAV3, CDC40, IL16, C6orf47, AHSA1, LOC440434, AMZ2, HOXA11, DSP, CCND2, MBNL2, ABCF2,
CNMD, EIF5B, RBMX, PCCB, RNF34, AMT, ANP32A, ARFRP1, TBC1D1, ATG10, SLC35F6, ABCA1, ICAM3, GPC1, STK39, GPR22, CAPRIN1, ATOSB, FN1, CAPG, PTK2B, CREB1, CEP97, AHSG, ATG9A,
GIPR, ASAH1, SYNGR3, CD40, MKNK1, ESR1, AASS, LOC389906, ALDH3A1, KCND3, TNFAIP8, C11ORF48, EP300, EXOSC5, LOC100170939, TWF2, MROH9, DRD1, EPS15, CASKIN2, SHTN1, ELK4, HOMER2, CDH3, INTS3,
USP14, CLN3, CAPZA2, ARAP2, CANT1, KBTBD2, BHLHE40, ACTL6B, ABHD2, APOB, ETF1, ADGRB2, AKT3, NR4A3, CRBN, SMC1A, BNC2, CENPI, ERGIC3, DCAF11, BBS4, COL1A1, CUL3, PMM2, ILK,
AGO2, ASPH, LYRM1, CCDC106, INVS, CDH15, B3GALT1, CDHR1, C6orf62, ANKRD12, ABCC3, ATP6V1E1

Down-regulated or lower (80):
ABCC6, ACKR4, ACOX1, ACRV1, ADAMTS7, ADK, AKR1C1, ALDH4A1, ANO10, AP1S1, AP2B1, ARHGAP33, ATP6V0A1, AURKA, BCAR3, BMP2, BTF3P11, BUB1B, CALD1, CALU, CAPN9, CDK1, CDKL3, CEP104, CEP164,
CES2, CTTN, CUL4B, DDR2, DGCR6L, DNAH6, DOCK9, DPF2, DPT, EFCAB11, EIF1AX, EIF5A, ENPP1, ENTREP3, EPAS1, EPRS1, GABBR2, GAL, GAPDH, GINS3, GNAO1, GRIK1, GRIN1, H2BC8, IL1R1,
ISYNA1, ITPR1, KDSR, KIAA0509, KIFBP, LILRA5, LRRC41, NAV2, NOS3, NRG1, NRIP3, NUP133, PHKG2, PLCB3, PPP2R5D, PSMB10, SMYD3, SUGCT, TAPBPL, TDRD3, ZNF232, ZNF783, ZNF79, ZNF821, ZNF862,
ZNHIT2, ZNHIT3, ZNHIT6, ZSCAN18, ZSCAN2
